Organism: Homo sapiens
Source: Enrichr library LINCS L1000 Chem Pert
Set type: genes differentially expressed after treatment with a drug or compound
Resource: https://clue.io/

Up-regulated or higher (46):
CYP3A43, NOTCH1, GNAI3, STX1A, NAXD, CPNE6, DHRS12, SMNDC1, TMEM230, GUCY1B1, MNAT1, CEACAM5, H3C11, BATF, SYNGR3, GBX2, ATP2B2, CDC14B, RRP8, DYNC2LI1, CHRDL1, AKT3, APMAP, ARHGAP25, CCR9,
CDH3, CA12, CDKN2A, ATF4, DNAL4, HEY1, ASIC2, GNB5, ADAM20, EP400, ARHGAP28, AMZ2, ARID5B, FAM149B1, ABCA2, ADD3, C6orf62, UBE2J1, CEP83, CBFA2T2, NUSAP1

Down-regulated or lower (25):
APOA1, CXCR4, DTNA, EMILIN1, GOLT1B, HAVCR1, IL12A, KAZALD1, KCNA2, KDM4A, KIF18B, MAP2K2, MARS1, NEMP1, NR2E3, PGAM1, PUS7L, PVALB, PVR, SEC23A, SMYD3, SYNRG, TAPBPL, TBC1D1, ULK2

Gene set: CPC006 HEC108 6H-perhexiline maleate-10.0
